Gene set: Striatum Protein Module pM7 (Black) PMID26900923
Species: Homo sapiens
Database: Enrichr library HDSigDB Human 2021
Study: PMID:26900923
Set type: gene signatures collected for Huntington's disease research
Resource: https://www.hdinhd.org/

Genes (245):
AACS, AARS1, ABCA2, ABCC1, ABCF2, ABCF2-H2BK1, ABRACL, ACADM, ACADVL, ACSF2, ACY3, ADAM10, ADGRA1, ADNP, ALB, ALDH1B1, ANKRD40, ANLN, ANXA5, APOC3, APOD, ARHGAP17, ARHGEF10, ARSA, ARSB,
ASAP2, ASL, ASPH, ATP11C, ATP8A1, AVEN, BCAS1, BIRC8, CARHSP1, CCDC136, CCT2, CD44, CDC42BPA, CDC42EP1, CHD3, CHRM2, CLASRP, CLDN12, CLIP3, CMPK2, CNOT3, COQ10A, CPEB3, CTSA, CTSD,
DDX21, DEPDC5, DGAT1, DLG5, DMAC2L, DRAP1, DSTYK, DUS3L, EEF1D, EEF2, ELAPOR2, ELAVL2, ELAVL4, ENPP1, ENPP6, ERMN, ETFDH, EWSR1, FA2H, FABP4, FAH, FKBP3, FLOT1, FRS3, FUBP1,
FUBP3, FXR1, GALK1, GDI2, GGACT, GIGYF2, GIT2, GLG1, GM2A, GMPR2, GNG11, GOLGB1, GPD2, GPRASP1, GSS, GSTO1, HACL2, HADHB, HDHD5, HLTF, HSD11B1, HSD17B4, IFIT3, IGHG1, IGHG2,
IGHG3, IGHG4, ILDR2, ILF3, INPP5F, INSC, IRGM, KATNAL1, KCND3, KCNIP4, KNDC1, LDB3, LIPE, LLGL1, LMLN, LMNB1, LRP1, MAG, MAP3K2, MAP4, MAP7D2, MAX, MCCC2, METAP2, MFN2,
MPDZ, MPST, MRI1, MRPL1, MRPL16, MSI2, MSTO1, MTMR10, MTMR6, MYH14, MYO1D, NABP2, NACC2, NAGK, NEK7, NELL2, NISCH, NOVA1, NRDC, NUDT9, NUFIP2, OSBPL1A, OTUD7B, PA2G4, PCBD2,
PCDH10, PCDHB5, PCK2, PCM1, PCYT1A, PDHX, PFAS, PHLDB1, PHLPP2, PIGG, PIN4, PLEKHB1, PLIN3, PNPO, POP1, PPIL2, PPOX, PPP1R21, PRKRA, PSAT1, PSME2, PUS1, PWWP3A, RAB11FIP5, RAB31,
RABAC1, RABL2A, RABL2B, RALYL, RASA3, RDH11, RDH13, RDX, RELA, ROCK1, RPL30, RPL7L1, RPS19, RPS4X, RRBP1, RRP9, RTN2, RUFY2, SCAPER, SCG3, SDF4, SEC11C, SEC23B, SERPINB6, SESTD1,
SHMT2, SIRT2, SLC35G2, SLC38A1, SMC3, SND1, SNX1, SNX32, SNX7, SRI, SRPK2, STAT5B, STAU2, STXBP6, SYF2, TAF15, TELO2, TERF2IP, TFG, THA1P, TLN1, TMEM43, TMEM63B, TOE1, TOMM34,
TOP3B, TRAPPC8, TRIM3, TRIQK, TRMT1L, TSC22D3, TTR, TXNRD1, UBA6, UBAP2, UBR3, UCKL1, USP22, USP25, VAT1, VAV3, VLDLR, VPS37A, VWA5A, XIAP
